BE-85-CH49_0.1uM
Homo sapiens, Harmonizome dataset NIBR DRUG-seq U2OS MoA Box Gene Expression Profiles

Dose=0.1uM, 3-Bromopyruvic acid, HK2 inhibitor targeting HK2 (Novartis, 70684)

Link: https://pubchem.ncbi.nlm.nih.gov/compound/70684
Set type: drug perturbation
Association: gene-drug perturbation associations by differential expression of gene following drug perturbation
Measurement: gene expression by RNA-seq

Increased expression (31):
RPS11, RPL18, UBC, ZNHIT1, SCAND1, COX8A, RPL18A, CSNK2B, LAMTOR4, LOC112694756, RPLP1, SNX8, ELOB, RPS5, ROMO1, CISD3, LGALS1, NTHL1, C19orf33, FES, COX5B, TUFM, TIMM17B, MTLN, CCNI,
PHPT1, HSPB1, CHCHD6, UQCRC1, LAGE3, YIF1B

Decreased expression (57):
- CYP26B1 (cytochrome P450 family 26 subfamily B member 1)
- ZNF667 (zinc finger protein 667)
- DDX54 (DEAD-box helicase 54)
- RAB29 (RAB29, member RAS oncogene family)
- GATAD2B (GATA zinc finger domain containing 2B)
- FOXM1 (forkhead box M1)
- CDK13 (cyclin dependent kinase 13)
- KANSL1 (KAT8 regulatory NSL complex subunit 1)
- MRPS30 (mitochondrial ribosomal protein S30)
- EEF1A1 (eukaryotic translation elongation factor 1 alpha 1)
- FTH1 (ferritin heavy chain 1)
- CISD1 (CDGSH iron sulfur domain 1)
- MOCS3 (molybdenum cofactor synthesis 3)
- IFT54 (intraflagellar transport 54)
- PCBP1 (poly(rC) binding protein 1)
- AGTPBP1 (ATP/GTP binding carboxypeptidase 1)
- HMGN4 (high mobility group nucleosomal binding domain 4)
- HUWE1 (HECT, UBA and WWE domain containing E3 ubiquitin protein ligase 1)
- CHPT1 (choline phosphotransferase 1)
- MTERF1 (mitochondrial transcription termination factor 1)
- ATXN1L (ataxin 1 like)
- PKNOX1 (PBX/knotted 1 homeobox 1)
- CTSF (cathepsin F)
- KIAA1671 (KIAA1671)
- DRC11 (dynein regulatory complex subunit 11)
- AFF4 (ALF transcription elongation factor 4)
- NES (nestin)
- RAB5IF (RAB5 interacting factor)
- SHPK (sedoheptulokinase)
- CTNNAL1 (catenin alpha like 1)
- ZNF331 (zinc finger protein 331)
- EFTUD2 (elongation factor Tu GTP binding domain containing 2)
- LDOC1 (LDOC1 regulator of NFKB signaling)
- SRRD (SRR1 domain containing)
- HGSNAT (heparan-alpha-glucosaminide N-acetyltransferase)
- TMEM33 (transmembrane protein 33)
- HUNK (hormonally up-regulated Neu-associated kinase)
- DEDD2 (death effector domain containing 2)
- PRIM2 (DNA primase subunit 2)
- SF1 (splicing factor 1)
- AKIRIN1 (akirin 1)
- SLC16A3 (solute carrier family 16 member 3)
- GEMIN2 (gem nuclear organelle associated protein 2)
- USP4 (ubiquitin specific peptidase 4)
- RNF168 (ring finger protein 168)
- TFCP2 (transcription factor CP2)
- ADGRB1 (adhesion G protein-coupled receptor B1)
- PRKAB1 (protein kinase AMP-activated non-catalytic subunit beta 1)
- PLOD2 (procollagen-lysine,2-oxoglutarate 5-dioxygenase 2)
- CASP2 (caspase 2)
- ELL (elongation factor for RNA polymerase II)
- CMAS (cytidine monophosphate N-acetylneuraminic acid synthetase)
- KLF3 (KLF transcription factor 3)
- IRF9 (interferon regulatory factor 9)
- DEDD (death effector domain containing)
- LRRC37B (leucine rich repeat containing 37B)
- SEPTIN3 (septin 3)
